Set: Neomycin
Species: Homo sapiens
Database: Enrichr library LINCS L1000 Chem Pert Consensus Sigs
Set type: genes differentially expressed after treatment with a drug or compound
Resource: https://maayanlab.cloud/sigcom-lincs/#/Download

Up-regulated or higher (248):
ABCA8, ACTC1, ACTG2, ADAM12, ADGRL4, AGTR1, AK1, AKAP12, ALAD, ALB, ALDOC, ANPEP, AOX1, AP2M1, AQP3, ATP2B4, AUTS2, AZU1, B4GALT3, BASP1, BLVRB, BMP2, BPI, BST2, BTBD3,
C1R, C1RL, C1S, CALB1, CANT1, CAPNS1, CCNL2, CENPE, CETN2, CFD, CHI3L1, CITED2, CKB, CLC, CLU, CNN1, COL6A1, COLEC12, CSGALNACT1, CSRP1, CTSG, CXADR, CXCL13, CYCS, DACH1,
DCAF6, DCLK1, DCN, DDR2, DEPP1, DNAJC12, DNALI1, DPP4, DPYSL2, DPYSL3, DRC9, DST, EDRF1, EFEMP1, EGR1, EIF2S3, EIF3A, ELANE, ENO2, ENPP2, ENTPD6, ERBB4, EYA2, F13A1, FBXO9,
FIS1, FKBP11, FOXG1, FPGS, FSD1, FTH1, GABBR1, GCH1, GFAP, GFPT2, GLIPR1, GOLGA8A, GPM6B, GPRASP1, GPX4, GRIA2, GSAP, HDHD5, HOXC6, HPD, HSPB8, HSPH1, ID1, ID4, IFI30,
IFRD2, IFT88, IGFBP2, IL13RA2, IL2RB, IL32, IRS2, ITFG1, ITGB2, ITGBL1, JCHAIN, KIF1B, KIF20A, KPNA2, KRT15, KRT7, LDOC1, LGALS3BP, LOX, LRIG1, LUM, MAN2B1, MEIS2, MICU2, MLF1,
MLH1, MMP9, MNDA, MRPS12, MS4A3, MSLN, MT1M, MX1, MYOF, NAA15, NDUFS2, NEDD9, NEFH, NELL2, NETO2, NFKBIB, NID1, NNMT, NNT, NOS3, NPDC1, NPTX2, ODC1, OFD1, OSMR,
P3H2, P4HTM, PAM, PAPSS2, PBX1, PDE8B, PDGFRA, PENK, PER2, PEX11A, PFKM, PHKG2, PLAAT3, PLAUR, PLCB1, PLEKHJ1, PLOD2, PLP1, PLPP2, PLTP, PPOX, PRDX1, PRKAR2B, PRKCA, PRKCI,
PRKX, PRTN3, PRUNE2, PTGES, PTP4A2, PTX3, PUF60, PUS7, RBPMS, RGS4, RHOBTB3, RNASE2, RNASE3, RNF6, RPL10, RSRP1, RTN1, SAMHD1, SCGB1D2, SCGB2A1, SCGB2A2, SEC24D, SELENBP1, SERPINB2, SFRP1,
SHTN1, SLC16A1, SLC1A3, SLC22A4, SLC25A13, SLC4A4, SLC5A6, SLC6A8, SLC7A1, SORBS1, SORBS2, SOX11, SOX9, SPOCK1, STC2, STMN2, STOM, SYBU, TAGLN2, TARP, TATDN2, TBX3, TENM3, TEX2, TFR2,
TFRC, THY1, TIMM13, TM4SF1, TMEM158, TMEM230, TMOD1, TNC, TNIK, TPM2, TRIM14, TSC22D1, TSPAN4, TWIST1, UPF3A, VCAM1, WASF3, WDR7, ZBTB38, ZDHHC11, ZMIZ1, ZMYM2, ZNF318

Down-regulated or lower (248):
MREG, INAVA, DCLRE1C, TOR1A, DHRS7, ARHGDIB, LIMS1, RNF128, SMAD7, SH3BGRL, AKR1C2, THSD7A, PLCG2, ZNF706, TNIP1, MBD2, FLRT3, A2M, JUP, COCH, ATP5MG, TNNT1, CD69, ITM2A, IFRD1,
CRYAB, SIX1, HAL, ALDH1A1, G0S2, CAPN9, TPST2, SULT1C2, CNOT4, NPM1, ZMAT3, ST3GAL6, SEH1L, ZNF32, PNOC, ADAM28, ABHD6, KCNJ16, CAV1, ARL1, GM2A, ALDH1A2, UFD1, STK39, GPRC5B,
EPHX1, MSX1, CA8, GDI2, ASPH, SGCE, VWF, MGP, PPP1R3C, TXNIP, RNASET2, SLC24A3, SH3GLB1, TRAM1, KYNU, ATP5F1C, STX7, CLDN10, BCAM, MET, BUB1B, FHL1, COL2A1, CDKN3, MCOLN3,
MATN2, FGG, MIS18A, COMT, TIMP3, KCTD14, CIAO3, WAC, HS2ST1, CSTB, KDM5D, TMT1A, CALCA, MUC5AC, NR2F6, ARMCX6, SNX7, AKR1B10, TRAPPC4, LASP1, LDHB, ISYNA1, SST, CCNB1, CDKN2C,
MAL, PFKFB3, COX7A1, PLLP, CAPN6, JAG1, HLA-B, CCND2, ANXA10, SYT17, PTPRN2, AKR1C1, KCTD12, CUX1, RELN, ALOX5, GSTP1, APOLD1, NMI, YBX3, RAB38, KCNJ15, TXNL4B, AKR1C3, CCL20,
CCNB2, TNFRSF21, HEY1, ABCG1, HS3ST1, UCP2, OGFOD1, GAD1, EIF1AY, KIF1A, SERPINA5, GOLT1B, KLK11, AKR1B1, ARMCX3, RNF167, DERL2, CAV2, SLC7A11, ATP6V0E1, LCN2, SPINT2, PSMB3, CREB3L1, CYTL1,
CBFB, PTTG1, PHKA1, SLC2A10, S100P, STK24, TSPAN7, VNN1, KMO, EMP2, DLD, FGFBP1, ZFP36L1, RRAS2, NFKBIE, APIP, TRIM44, ENOPH1, FAXDC2, NR3C1, OLFML2A, IER5, PEG10, OAT, TNNC1,
NUSAP1, HPCAL1, PSMG2, TOMM34, SH2B3, CYTIP, CASP10, ADGRG6, GPC3, YME1L1, NME4, COL15A1, MRPL13, ADGRG2, WT1, GSTM3, APBB2, HSPA14, ARMCX1, NTAN1, CYBA, PHYH, CYP26B1, CCNC, CASP1,
CCNE2, STXBP6, MOB3B, SLC2A4RG, RNH1, ITGA6, PROM1, AMPD3, NECTIN3, P2RX5, TAOK3, BLNK, NMU, PITX1, CRK, MAGEH1, CLEC2B, LPXN, RAB11FIP1, DDX3Y, FOXD1, LITAF, PPFIBP2, SPINK1, FGFR1,
PLA1A, ANXA4, TBX2, CGRRF1, DMBT1, WNT5B, IRS1, LBH, CIAPIN1, COLGALT2, SHROOM2, LGALS3, SWAP70, EMX2, NR2F2, MRPL49, ASCL1, PRKD3, HIP1R, CTSE, SLC3A1, LGALS1, COL4A3
